# CPC006 PC3 24H-thiazolopyrimidine-40.0

Organism: Homo sapiens
Source: Enrichr library LINCS L1000 Chem Pert
Set type: genes differentially expressed after treatment with a drug or compound
Resource: https://clue.io/

Up-regulated or higher (76):
AAMDC ACTG1 ADAM10 ADCY2 ADH5 ALDH3A2 AMDHD2 AMPD3 ANP32A AP2S1 APOE ARID5A ASRGL1 C11ORF48 C2CD5 C5 CA14 CABP5 CARMIL1 CASKIN2 CBLL1 CBX4 CCDC86 CCL25 CCNC
CD40 CDH3 CDHR1 CHAC1 CHML CLN3 COL8A2 CPA4 CPED1 CRLF2 CROCC CRTC1 CYLD CYP2J2 CYP2W1 DAPK1 DCAF10 DNAH9 DNM1L DNMT3L DRD2 DYNC2LI1 EMC7 EMX1 EPOR
ERLIN1 FADS1 FOXRED2 GRID2 GYS1 HNRNPM HSD17B11 ITGA4 JUN KIF2C MAIP1 MNAT1 NOP14-AS1 PCDH7 PHKB PTK2B RBM15B RRP8 SMC1A SNCA STEAP1B THAP11 TJAP1 UBE2C UBQLN2
UNC93B1

Down-regulated or lower (21):
AGGF1, AKT1, BCL2L1, BCL7A, CCND3, CDKN2D, CMA1, COL18A1, CREBBP, DRAM1, EED, GRN, H2AC6, HADHA, HCG4B, IDH1, NR4A2, PEA15, PHGDH, PTMA, SPAG7
